Organism: Homo sapiens
Source: Harmonizome dataset CM4AI KOLF21J CRISPRi Gene Perturbation Atlas
Set type: gene perturbation
Association: gene-gene perturbation associations by differential expression of gene A following perturbation of gene B
Measurement: gene expression by RNA-seq

Increased expression (259):
SLC6A3, AMTN, ADTRP, CABS1, SKOR2, CSTL1, PAX3, GFAP, TUBB8, PECAM1, SP7, RFPL2, AZGP1, FOXA2, SLC5A9, CHRND, SLC26A7, ROBO4, FBXL8, CD1C, BTK, PGAM4, DNASE1L2, CRB1, GFRA4,
ADGB, CXCL2, SPHK1, NWD2, DNAH2, CAMK1G, MEIG1, ABRA, PITX2, DBH, NPC1L1, DCST1, NRGN, TMC8, UBE2NL, BHLHE40, HCST, FSCN2, GMFG, TMEM217, MOGAT3, TMEM121, SPINK14, PTK6, IL2RG,
PRDM16, NEUROD4, NR1H4, LOC107986837, OTOA, RAG2, AVPR1B, LTB4R2, MYH1, TRPC7, C20orf202, ACSL5, OR1C1, RASD1, SPATA22, OTOS, SPATS1, SPMAP1, FAM240C, NOTCH2NLB, LINC02798, CTXND1, IHO1, GARIN4, PLPP4,
CBLIF, CCDC9B, ERVW-1, TBX10, C15orf62, TNFRSF14, C5orf58, TLE6, PRB4, OAS3, CDX2, PCDHA7, PCDHA2, BPIFA2, ZNF99, GJA9, TNFRSF18, MAL, HNF1A, TINAG, TIMD4, ABHD15, C1QTNF9, SLC9A3, AWAT1,
IL6, ZNF575, OR2AT4, C3orf80, SIX3, TMEM132E, PAGE4, CLEC4C, RANBP3L, TBXA2R, MCCD1, SERPINA5, BCO1, RRH, IL1A, CDK20, ARG1, SERINC4, IL21R, CT55, RNF112, BCL6B, EDN1, LCNL1, HSD17B13,
AQP7, SPATA31A1, ADAMDEC1, CDHR5, CYP26B1, ZCCHC12, PATE4, TMPPE, SH2D1B, QRFP, TRIM7, KLHL10, POU4F1, KCNA5, GBX1, FCER1G, UPK1B, TCAP, LHX9, NT5C1B, FBXO47, EGR2, SLC31A2, RIPPLY2, CRYBA4,
RBM20, C7orf33, CRTAM, SIGLEC14, SYNGR4, NLRP14, CCL25, TEX38, ALOX15B, EPX, GREM1, CARNS1, TGM4, PPEF2, ST18, MMP3, PADI3, FGF16, ZBED6, TEX36, APOL3, APOL1, ANKRD2, KCNH3, PSMA8,
WDFY4, DNAJC22, ZPLD1, KRT3, IL12A, ONECUT3, TCN1, ACOX2, EBF2, ANPEP, FZD1, CHRDL2, ICAM5, PPEF1, KISS1R, PTDSS1, GRM4, LRTM1, LCP2, YWHAH, RUBCNL, RNASEH2B, GDPGP1, CHIC2, PRRT1,
GDPD5, PRSS51, CHODL, IRS1, CRCP, DPP7, METTL26, HS6ST2, MAGEA4, DOK1, TERF2IP, STOX1, ZNF607, BCOR, ZNF765, C10orf67, ADAMTS3, EID1, ATP1A3, RNF144B, TRIOBP, FLACC1, PFDN2, XNDC1N, HIRIP3,
STX4, ZNF724, LEFTY2, RPS25, ANKRD52, SPCS2, HIBCH, ZFPL1, DNAH10, ICA1, RPL32, INO80C, RPS10, DLGAP4, PPM1H, ZNF433, C1GALT1, RBM18, KALRN, ERC2, PAMR1, RPL41, DCK, FMNL2, DPH6,
ARHGAP31, TRMO, ACVR1C, GP6, DORIP1, EXOC5, RPS3A, DPP9, PGRMC1

Decreased expression (97):
- OXTR (oxytocin receptor)
- TBC1D10A (TBC1 domain family member 10A)
- LCN2 (lipocalin 2)
- CPED1 (cadherin like and PC-esterase domain containing 1)
- PCDHGB4 (protocadherin gamma subfamily B, 4)
- NTRK2 (neurotrophic receptor tyrosine kinase 2)
- PTGDR (prostaglandin D2 receptor)
- ANKRD31 (ankyrin repeat domain 31)
- TMPRSS11E (transmembrane serine protease 11E)
- TMEM45B (transmembrane protein 45B)
- ADRA1A (adrenoceptor alpha 1A)
- ADAM20 (ADAM metallopeptidase domain 20)
- ASMT (acetylserotonin O-methyltransferase)
- SNAI2 (snail family transcriptional repressor 2)
- ATG9B (autophagy related 9B)
- FGF4 (fibroblast growth factor 4)
- HORMAD1 (HORMA domain containing 1)
- DUSP10 (dual specificity phosphatase 10)
- GOLGA6C (golgin A6 family member C)
- BARX1 (BARX homeobox 1)
- PCDHGC3 (protocadherin gamma subfamily C, 3)
- ADAP2 (ArfGAP with dual PH domains 2)
- MARCHF10 (membrane associated ring-CH-type finger 10)
- STYXL2 (serine/threonine/tyrosine interacting like 2)
- ZNF804A (zinc finger protein 804A)
- CFAP157 (cilia and flagella associated protein 157)
- TSPAN16 (tetraspanin 16)
- KISS1 (KiSS-1 metastasis suppressor)
- GSDMA (gasdermin A)
- FMOD (fibromodulin)
- ADORA1 (adenosine A1 receptor)
- DCDC1 (doublecortin domain containing 1)
- C1orf74 (chromosome 1 open reading frame 74)
- ZNF586 (zinc finger protein 586)
- GPR75-ASB3 (GPR75-ASB3 readthrough)
- SH3BP4 (SH3 domain binding protein 4)
- SLC4A5 (solute carrier family 4 member 5)
- SPDYA (speedy/RINGO cell cycle regulator family member A)
- NOM1 (nucleolar protein with MIF4G domain 1)
- ADCYAP1R1 (ADCYAP receptor type I)
- MAGEE1 (MAGE family member E1)
- CD7 (CD7 molecule)
- LMOD1 (leiomodin 1)
- BIK (BCL2 interacting killer)
- WLS (Wnt ligand secretion mediator)
- ARMC8 (armadillo repeat containing 8)
- QPCTL (glutaminyl-peptide cyclotransferase like)
- GNB3 (G protein subunit beta 3)
- ZNF212 (zinc finger protein 212)
- SLC27A3 (solute carrier family 27 member 3)
- GCHFR (GTP cyclohydrolase I feedback regulator)
- RASEF (RAS and EF-hand domain containing)
- C19orf53 (chromosome 19 open reading frame 53)
- RBL2 (RB transcriptional corepressor like 2)
- MSN (moesin)
- DEPDC7 (DEP domain containing 7)
- RTTN (rotatin)
- CAMKMT (calmodulin-lysine N-methyltransferase)
- ZNF148 (zinc finger protein 148)
- CPA6 (carboxypeptidase A6)
- ZNF792 (zinc finger protein 792)
- INSYN2B (inhibitory synaptic factor family member 2B)
- MYT1 (myelin transcription factor 1)
- PRKX (protein kinase cAMP-dependent X-linked catalytic subunit)
- SEC24C (SEC24 homolog C, COPII component)
- CAMKK1 (calcium/calmodulin dependent protein kinase kinase 1)
- MARCHF9 (membrane associated ring-CH-type finger 9)
- PTH2R (parathyroid hormone 2 receptor)
- STX5 (syntaxin 5)
- ORAI3 (ORAI calcium release-activated calcium modulator 3)
- RSPH9 (radial spoke head component 9)
- CLEC2L (C-type lectin domain family 2 member L)
- METTL24 (methyltransferase like 24)
- AP5B1 (adaptor related protein complex 5 subunit beta 1)
- DVL3 (dishevelled segment polarity protein 3)
- DCC (DCC netrin 1 receptor)
- SGCB (sarcoglycan beta)
- SLC27A6 (solute carrier family 27 member 6)
- UTP3 (UTP3 small subunit processome component)
- SNRNP70 (small nuclear ribonucleoprotein U1 subunit 70)
- TRIM54 (tripartite motif containing 54)
- IBA57 (iron-sulfur cluster assembly factor IBA57)
- EPS15L1 (epidermal growth factor receptor pathway substrate 15 like 1)
- WIPF3 (WAS/WASL interacting protein family member 3)
- GALNT12 (polypeptide N-acetylgalactosaminyltransferase 12)
- FKBP3 (FKBP prolyl isomerase 3)
- LNX2 (ligand of numb-protein X 2)
- SH2B2 (SH2B adaptor protein 2)
- NECAP1 (NECAP endocytosis associated 1)
- AIM2 (absent in melanoma 2)
- STAT5A (signal transducer and activator of transcription 5A)
- ZMAT1 (zinc finger matrin-type 1)
- TRAK2 (trafficking kinesin protein 2)
- PPL (periplakin)
- ACOX3 (acyl-CoA oxidase 3, pristanoyl)
- MRM3 (mitochondrial rRNA methyltransferase 3)
- HS3ST5 (heparan sulfate-glucosamine 3-sulfotransferase 5)

Set: MANBAL
mannosidase, beta A, lysosomal-like.  (NCBI Entrez Gene Database, 63905)
